Organism: Homo sapiens
Source: Enrichr library RNAseq Automatic GEO Signatures Human
Set type: genes differentially expressed between conditions of a GEO RNA-seq study

Up-regulated or higher (250):
TMBIM6 MGAT4A OGFRL1 HLA-DRB4 IQGAP2 LAMP2 CPVL ATG4C HBEGF MANEA FGL2 RPL30 BMP2K LILRB5 SETD9 TMEM273 GPNMB ITM2B NPL EPAS1 MBLAC2 PLGRKT RPL5 RAPH1 LSM6
C5orf58 RPL22 SELENOP JAKMIP2 SNN APIP KCTD12 B3GNT2 TRIM33 HEXB HSPA5 RBBP8 BASP1 CYBRD1 ABCG2 CCL4 KIAA0825 KDSR CLEC2B LACTB EML5 DNAJB11 CELSR1 CXCL8 SETDB2
GM2A WDSUB1 MT-CO3 GIMAP4 MIOS ZFP36 CEBPD HOOK3 DISP1 FUCA2 RP11-611O2.3 UQCRB CD36 CCL3 RNF13 TSTD3P PSMA5 PRKCB TCEAL4 BST1 ITFG1 COA1 DNASE2 ZFP36L2 TXNDC5
CXCL3 DAAM1 CFD SGK1 SPIN1 LPIN2 RPL21 RPL17 ESF1 SCCPDH AC009060.2 HLA-DQB1 FCGR3A STX7 PHF5A MTRNR2L10 NPC2 LITAF ASAH1 TMT1A DHRS7 INTS13 FPR1 KLF10 SULF2
LY96 POGLUT1 SCD BTG1 GADD45B TMEM106B HLA-DPA1 ACSL3 MAP3K1 MS4A7 DNM1P47 RRN3P1 CD164 IL24 LAMP1 EGR1 CD59 TCN2 LNX1 SDS GPR183 SRGN RPS18 BBX PSMG1
HSP90B1 CXCL2 ARL6IP1 NPM1 CREBRF RALA SPIN4 SAT1 MAF SEC11C PRKACB NFXL1 TBC1D9 ADA2 TMEM35B RARRES1 LGALS3 DNAJC15 ALG5 PRPF40A MDH1 CCL20 NUCB2 LPAR6 USP51
SEMA3C CAT SLC11A1 FADS1 CLEC10A ERP44 MTRNR2L12 RPL37A CTSC MCUB CTSL SLC66A3 ABCA1 RPS4Y1 MAPRE2 ACCS TFRC LGMN CPNE3 SLC9D1 ANKRD12 CXCR4 KCNMA1 STMN1 ATP6V1G1
TMEM14C B4GALT5 AVEN HLA-DRA CD302 SNX24 RGPD6 CCL4L2 RPS27A BHLHE40 AKAP9 SGK3 PEBP1 ITSN2 APOC1 SEPHS2 KLHL41 HLA-C PDCL3 OAT CLECL1 MS4A6A GIMAP7 HEXA HSD17B4
ARL4C CIPC DDX18 SARAF LMAN1 SCP2 CTSS CERT1 NME2 SIDT1 EVI2B GPR27 ENOSF1 SMPDL3A ALDH2 FABP4 RNF130 SLC12A7 HIF1A FABP5 SLC38A2 EVI2A SUCLG2 ZBED3 AP1AR
TAS2R14 ENC1 MYSM1 MS4A4A S100A6 RGS1 PLPP3 MFSD1 PCMTD1 TM7SF3 TNRC6C HLA-DPB1 CD38 GPR34 C5orf34 TPRKB SOAT1 PRKD3 TMEM38B RASGRP3 RBMS1 ADD3 RAD51AP1 PRNP ID3

Down-regulated or lower (250):
ABCC1, AC105052.1, ACE, ACSL5, ACVR2A, ADA, ADAM28, ADGRE5, ADSS2, AGTR1, AHRR, AIRIM, AKR1C3, AKT1S1, AMDHD1, ANKRD33B, ANPEP, APOBEC3A, ARHGAP26, ARHGAP31, ASPH, B3GALT4, BCKDK, BCL2L10, BID,
BMAL2, C1orf122, C1orf174, CA2, CAMK1, CBL, CBX6, CCL13, CCL24, CCL8, CCR5, CCR7, CD151, CD274, CD300E, CD40, CD44, CDK5RAP2, CDKN2B, CLASP1, CLEC4A, CLEC4D, CLEC5A, CNP, COPS7B,
CRIM1, CXCL10, CYP1B1, CYP27A1, CYP27B1, CYTH4, DEF6, DIP2A, DIP2B, DNMT1, DOCK10, DPYSL3, DUSP6, DUTP6, EFHD2, EHD1, EREG, ETV6, ETV7, EXOC3L1, FAM20C, FAM8A1, FBP1, FCAR, FGD2,
FLNA, FMNL3, FN1, FOSB, FTH1, GAPT, GCLC, GCLM, GJA3, GJB6, GNA15, GPC4, GPR162, GPR68, GPR82, GSN, H2AC18, H2AC6, HCK, HELZ2, HLA-DRB3, HLA-DRB5, HLX, HSPA6, IFI44L,
IFI6, IFIT1, IFIT2, IFIT3, IFITM2, IFITM3, IL17RA, IL4I1, IL7R, IRF2BP2, IRF7, ISG15, ISG20, ITGAL, KITLG, KLF13, KLF4, LGALS9, LILRB2, LMBR1, LMNA, LPL, LRRC31, LYN, LYRM7,
LYSMD2, MAP3K7CL, MAPKAPK2, MARCKSL1, MED19, MIDEAS, MKNK1, MMP9, MREG, MT1F, MT1G, MT1H, MT1X, MT2A, MUM1, MX2, MYOF, NAGK, NCF1, NCF1C, NFKBID, NFKBIE, NIBAN1, NIBAN2, NINJ1,
NOTCH3, NPLOC4, NQO1, NUP62, OAS1, OAS3, OASL, OPTN, P2RY6, PAFAH1B2, PARM1, PARP12, PCSK5, PGD, PHACTR2, PID1, PIK3R5, PLEC, PLEKHO1, PLEKHO2, PMAIP1, PRKCD, PTGR1, PTPRE, RAB35,
RAB7B, RAC1, RAP2A, RASA4, RASA4B, RASAL1, RERE, RGCC, RGL1, RIC8A, RIN2, RNF213, RNF24, RNFT2, RP11-141C7.2, RP11-384K6.6, RP4-576H24.4, RP4-583P15.15, RPS6KA3, RRP7A, RSAD2, RTN1, RUBCN, RUMY2, S100A8,
S100A9, S1PR2, SAMD9L, SAMSN1, SDC2, SH3BGRL3, SIDT2, SIRAL2, SIRPB1, SIRT2, SLAMF1, SLC12A8, SLC1A4, SLC25A28, SLC7A11, SLCO3A1, SLX4, SP110, SPATS2L, SPINK1, SPMIP4, SPRED1, SRP68, SRXN1, SULT1E1,
SYT9, TDRD7, TIMP1, TLE4, TMEM138, TNFRSF11A, TNIP1, TNS3, TREML4, TRIM25, TRIM47, TSGA10IP, TTPAL, TUBA1C, TYMP, UBE2J1, UNC119B, UNC93B1, USP18, USP42, WNT5A, XYLT1, ZNF658B, ZNF808, ZNFX1

Set: Linking Indirect Cytomegalovirus Monocyte GSE132048 1
Study: GSE132048
